# LY-294002-1077

Organism: Homo sapiens
Source: Harmonizome dataset CMAP Signatures of Differentially Expressed Genes for Small Molecules
Set type: small molecule perturbation
Association: gene-small molecule associations by differential expression of gene following small molecule perturbation
Measurement: gene expression by microarray

Increased expression (98):
- PNRC1 (proline rich nuclear receptor coactivator 1)
- ING4 (inhibitor of growth family member 4)
- RSRP1 (arginine and serine rich protein 1)
- JUN (Jun proto-oncogene, AP-1 transcription factor subunit)
- CCDC28A (coiled-coil domain containing 28A)
- BCL6 (BCL6 transcription repressor)
- TMCO6 (transmembrane and coiled-coil domains 6)
- TRIO (trio Rho guanine nucleotide exchange factor)
- MXD4 (MAX dimerization protein 4)
- PCIF1 (phosphorylated CTD interacting factor 1)
- KDSR (3-ketodihydrosphingosine reductase)
- BRWD1 (bromodomain and WD repeat domain containing 1)
- HBP1 (HMG-box transcription factor 1)
- YPEL5 (yippee like 5)
- CCNG2 (cyclin G2)
- MARF1 (meiosis regulator and mRNA stability factor 1)
- WDR19 (WD repeat domain 19)
- CALHM2 (calcium homeostasis modulator family member 2)
- NPM3 (nucleophosmin/nucleoplasmin 3)
- ATG2B (autophagy related 2B)
- ZFYVE26 (zinc finger FYVE-type containing 26)
- ATG13 (autophagy related 13)
- YPEL1 (yippee like 1)
- HEMK1 (HemK methyltransferase 1, mitochondrial release factors N(5)-glutamine)
- PCMTD2 (protein-L-isoaspartate (D-aspartate) O-methyltransferase domain containing 2)
- H3C2 (H3 clustered histone 2)
- TAX1BP1 (Tax1 binding protein 1)
- TNFRSF10B (TNF receptor superfamily member 10b)
- WEE1 (WEE1 G2 checkpoint kinase)
- LGALS8 (galectin 8)
- H2BC4 (H2B clustered histone 4)
- NR2C2 (nuclear receptor subfamily 2 group C member 2)
- H3C8 (H3 clustered histone 8)
- PIP5K1A (phosphatidylinositol-4-phosphate 5-kinase type 1 alpha)
- KDM3A (lysine demethylase 3A)
- TXNIP (thioredoxin interacting protein)
- RNF31 (ring finger protein 31)
- PTTG3P (pituitary tumor-transforming 3, pseudogene)
- PRMT2 (protein arginine methyltransferase 2)
- PDLIM7 (PDZ and LIM domain 7)
- TNFAIP8 (TNF alpha induced protein 8)
- TRIM66 (tripartite motif containing 66)
- VRK3 (VRK serine/threonine kinase 3)
- BTG1 (BTG anti-proliferation factor 1)
- NUMA1 (nuclear mitotic apparatus protein 1)
- ADARB1 (adenosine deaminase RNA specific B1)
- CBLB (Cbl proto-oncogene B)
- IRS2 (insulin receptor substrate 2)
- H2BC9 (H2B clustered histone 9)
- H2AC11 (H2A clustered histone 11)
- INF2 (inverted formin 2)
- H2BC8 (H2B clustered histone 8)
- PAQR6 (progestin and adipoQ receptor family member 6)
- CAPN15 (calpain 15)
- H2AC25 (H2A clustered histone 25)
- OGG1 (8-oxoguanine DNA glycosylase)
- MXD3 (MAX dimerization protein 3)
- BTG2 (BTG anti-proliferation factor 2)
- H2BC21 (H2B clustered histone 21)
- AZI2 (5-azacytidine induced 2)
- SCYL3 (SCY1 like pseudokinase 3)
- GRB7 (growth factor receptor bound protein 7)
- KDM4A (lysine demethylase 4A)
- BNIP3L (BCL2 interacting protein 3 like)
- FBXL2 (F-box and leucine rich repeat protein 2)
- H2BC6 (H2B clustered histone 6)
- CDK19 (cyclin dependent kinase 19)
- SH3BGR (SH3 domain binding glutamate rich protein)
- TTLL1 (TTL family tubulin polyglutamylase complex subunit L1)
- H2BC5 (H2B clustered histone 5)
- RPS6KA5 (ribosomal protein S6 kinase A5)
- SLC38A2 (solute carrier family 38 member 2)
- H2BC7 (H2B clustered histone 7)
- PCYOX1L (prenylcysteine oxidase 1 like)
- MXI1 (MAX interactor 1, dimerization protein)
- SLC31A2 (solute carrier family 31 member 2)
- HNRNPD (heterogeneous nuclear ribonucleoprotein D)
- MBD1 (methyl-CpG binding domain protein 1)
- CILK1 (ciliogenesis associated kinase 1)
- SESN1 (sestrin 1)
- DELE1 (DAP3 binding cell death enhancer 1)
- CALCOCO1 (calcium binding and coiled-coil domain 1)
- INSR (insulin receptor)
- ANKRA2 (ankyrin repeat family A member 2)
- RALGDS (ral guanine nucleotide dissociation stimulator)
- KLHL24 (kelch like family member 24)
- H2BC12L (H2B clustered histone 12 like)
- ANKZF1 (ankyrin repeat and zinc finger peptidyl tRNA hydrolase 1)
- H2AC6 (H2A clustered histone 6)
- TRPC1 (transient receptor potential cation channel subfamily C member 1)
- REST (RE1 silencing transcription factor)
- MT1G (metallothionein 1G)
- ETHE1 (ETHE1 persulfide dioxygenase)
- PTPN11 (protein tyrosine phosphatase non-receptor type 11)
- NBR1 (NBR1 autophagy cargo receptor)
- COQ8A (coenzyme Q8A)
- BRD8 (bromodomain containing 8)
- H3C10 (H3 clustered histone 10)

Decreased expression (100):
ADORA2B, ARPC5L, AUP1, B3GNT1, BAG2, BRINP3, BRMS1, CA2, CAMK2N1, CBR1, CCDC86, CCNE1, CCNJ, CLDN9, COA7, CTPS1, CXCL12, DBR1, DDX31, DNAJA1, DNAJC22, E2F8, EGR3, ENTREP3, FABP5,
FAM216A, FASTKD5, FBXW4, FERRY3, FHOD1, FJX1, FPGS, GCC1, GDPD3, GHR, GINS1, GJA1, GNA12, HSPA2, IER3, IFNGR2, ISG15, KLK6, LRFN4, MCRS1, MED22, MLLT11, MYBBP1A, MYD88, NAA15,
NABP2, NACC2, NES, NIP7, NME7, NOP2, P2RY2, P2RY6, PHACTR4, PHLDA2, PIGB, PLEKHO1, PNP, PP14571, PRPF38B, PRR7, QRSL1, RAI14, RGL2, RGS19, RHOBTB1, RPP25, RRS1, SARS2, SFN,
SLC22A5, SLC25A32, SPAG1, SPC25, SRP19, SUSD4, TIGAR, TIMM17B, TIPIN, TMEM109, TMEM268, TRIM16, TRMT13, URB2, USP5, UTP18, UTP20, WDR43, ZHX2, ZIC1, ZNF253, ZNF593, ZNF652, ZNF672, ZNF721
